Set: GSE172490_4_v_3_junb_mouse
Species: Mus musculus (genes given as human orthologs)
Database: Harmonizome dataset RummaGEO Gene Perturbation Signatures
Description: th1 wt strain c57bl/6 junbfl/fl polarizing condition naive cd4+ cells splenocytes vs th0 ko 1 strain c57bl/6 junbfl/flcd4cre polarizing condition naive cd4+ cells splenocytes (RummaGEO, )
Study: GSE172490
Link: https://rummageo.com/term-search?q=GSE172490
Set type: gene perturbation
Association: gene-gene perturbation associations by differential expression of genes across RNA-seq samples from NCBI GEO
Measurement: gene expression by RNA-seq

Increased expression (21):
ANKRD23, ASAP1, B4GALNT1, CADPS, CCDC152, CREB3L3, CTSH, DTNA, GNA14, MEF2C, MS4A2, MYH8, MYO1E, P2RY6, PADI3, PRRT1, RARG, SIAH3, SPI1, TPCN1, VTI1A
